CPC009 MCF7 6H-BRD-K67742177-10.0
Homo sapiens, Enrichr library LINCS L1000 Chem Pert

Set type: genes differentially expressed after treatment with a drug or compound
Resource: https://clue.io/

Up-regulated or higher (29):
ADAMTS8, ADH5, ADK, ARHGAP26, ARID4B, ASAP3, ATG3, CACNB1, CDH4, CDKN2A, CPNE6, CRBN, DPYSL4, DYRK1B, EDA, EFCAB11, EPAS1, FPGS, H4C4, HLA-DRA, HMBS, IGF2R, ITGA4, LDB3, NOTCH1,
NPR2, NR0B2, P2RY2, TMEM230

Down-regulated or lower (33):
CTNND1, APOOL, HAX1, ZNF451, ALDH1A3, CLEC1B, C19orf53, RALGDS, HBB, OXA1L, ALOX5AP, ATF4, TJP1, CALM1, LILRB3, AOAH, BTNL2, GM2A, ALDOA, ALDH9A1, TCF12, IPO13, HSD17B12, ADCK2, BABAM2,
ATXN2L, IGHM, APBB2, NRG1, FGFR2, NET1, CCND3, HNRNPH2
